# Rat hippocampus 7 months vs 21 months GDS4019 aging:98

Organism: Rattus norvegicus
Source: Enrichr library Aging Perturbations from GEO
Set type: genes differentially expressed between older and younger samples
Resource: http://www.ncbi.nlm.nih.gov/geo/

Up-regulated or higher (286):
Aars1, Abca8a, Acly, Acsl3, Acsl6, Actb, Akr1a1, Anxa3, Aplp1, Apod, Asah1, Nat8f3, Atg4c, Atp5f1c, Atp6v1d, Atp6v1f, B2m, Bcap31, Bex1, Bloc1s2, Bnip3l, Btf3, C1qa, C1qb, C1qbp,
C3, C4a, Calm2, Capn2, Ccn2, Cd164, Cd302, Cd53, Cd63, Cd74, Cd81, Cd9, Cds1, Cfh, Chchd10, Chchd2, Chi3l1, Cited2, Cldn11, Cnp, Cntnap1, Commd10, Commd3, Cops9, Coro1a,
Cox5b, Cpne7, Cryab, Csf1r, Csrp1, Cst3, Cstb, Ctsb, Ctsd, Ctsh, Ctss, Ctxn1, Dbndd2, Ddit4, Ddt, Ddx39b, Dhx30, Disp2, Dmpk, Dpp7, Dpysl2, Drg2, Dusp3, Dynll2, Dynlrb1,
Ednrb, Eef1a1, Eif3f, Eif3g, Epdr1, Evi2a, Fabp5, Fcer1g, Fcf1, Fcgr2b, Fdps, Fez1, Fip1l1, Fth1, Ftl1, Fxyd6, Gas7, Gatm, Gda, Gfap, Gpd1, Gpi, Gprasp1, Gprc5b, Gpx1,
Grm3, Gsn, Gstp1, Hap1, HBA1, Hbb-b1, Hdac11, Hexb, Hmgcs1, Hnrnpl, Hsd17b12, Hspa8, Htr2c, Ifi27, Igfbp7, Insig1, Itfg1, Kansl1, Kat7, Lamp2, Lcmt1, Lcp1, Aatk, Mrps6, Eef1a1l2,
LOC100362049, LOC100910406, Luzp2, LOC100910973, LOC100912446, LOC257642, Ltap1, Fcgr2al1, Akap19, Hbb-bt, Lrp1, Lrp4, Lrrc4c, Lta4h, Luc7l2, Lyrm1, M6pr, Mag, Map1a, Mapk3, Mea1, Mgst3, Mif, Mlc1, Morf4l2,
mt-Co1, mt-Co2, mt-Nd1, mt-Nd2, mt-Nd3, Mt2, Mtch1, Nap1l5, Ndn, Ndrg1, Ndrg4, Ndufa11, Ndufa3, Ndufa6, Ndufb1, Ndufb4, Ndufc2, Ndufs7, Nfkbia, Nnat, Npc2, Nptn, Ca2, Ntsr2, Ogdh,
Olig1, Opalin, Opcml, Pbx3, Pea15, Pgrmc1, Pkig, Plcl1, Plcxd3, Plekhb1, Plp1, Pon2, Ppfia3, Ppia, Ppt1, Prkaca, Prnp, Prtfdc1, Psat1, Psmb4, Psmb6, Ptges2, Ptn, Qdpr, Qki,
Rab21, Rcan2, Rcn2, Reep5, Resp18, Gatd3a, Fam241b, Adissp, Fmnl2, Rbbp4l1, Rgma, Rnaset2, Rpl10, Rpl11, Rpl12, Rpl17, Rpl18a, Rpl32, Rpl35, Rpl4, Rpl6, Rps27, Rps27a, Rps5, RT1-Bb,
RT1-Da, S100a4, S100b, Sae1, Sccpdh, Scp2, Scpep1, Septin4, Serinc1, Serpine2, Serpini1, Set, Sfxn3, Sgk1, Sh3bgrl, Sh3bgrl3, Slc12a2, Slc27a1, Snap25, Sparc, Sparcl1, Spock3, Sst, Stmn1, Stmn3,
Sub1, Suclg2, Tacc1, Tbc1d9, Tf, Thtpa, Thy1, Timm8b, Timp2, Tma7, Tmem176a, Tmem176b, Tnk2, Tp53bp2, Tpd52l1, Tpi1, Tpp1, Tpt1, Trio, Tsc22d3, Ttr, Tubb2a, Txnip, Tyro3, Ubb,
Ublcp1, Uqcrh, Usp54, Vim, Washc3, Wdr1, Wsb1, Ywhaq, Zcchc18, Zdhhc20, Zfp189

Down-regulated or lower (314):
Lrrn2, Plk2, Psma7, Slc7a11, Gpc4, Ndufb2, Abr, Eif3e, Nrsn1, Ssx2ip, Rps14, Rps11, Evl, Tmem185b, Ccdc30, Scn3b, Tcp11l2, Laptm4a, Cracdl, Rimbp2, Fgf13, Prmt8, Chn1, Rps23, C1ql3,
Apc, Zbtb20, Elob, Tspan3, Coxfa4, Cert1, Atp6v1b2, Srsf5, Atp6v0d1, Mrfap1, Ppp2ca, Rpn2, Uqcrb, Serbp1, Taok1, Tomm20, Dynll1, Arhgdig, Nucleolin, Tnik, Trim2, Becn1, Ndufa1, Ptbp2, Gpm6b,
Arl15, Cnih2, Rab10, Nr3c2, Cbx6, Pdap1, Rps6, Got1, Septin5, Nrgn, Scg2, Rps25, Gpm6a, Glyr1, Skil, Dgkh, Nrn1, Prepl, Rpl22, Vapa, Pin1, Mat2b, Syp, Scrg1, Atp1a3,
Cox6c, Ap2m1, Dync1i1, Sat1, Hnrnpk, Rapgef2, Rps2, Lyst, Ildr2, Cdipt, Atp2b1, Rpl22l1, Abi1, Fam3c, Tuba1c, Arpc1a, Gria2, Spry2, Olfm1, Scamp1, Cap1, Wipf3, Btbd3, Park7, Slc12a5,
Anxa11, Gria3, Nop10, Rasgrf1, Atp5pd, Grina, Lmo3, Gabrb3, Klf10, Slc12a6, Ddx3x, Plppr4, Ndufb9, Ly6e, Nckap1, Tnks2, Lrp12, Camk2a, Ptpru, Rbbp7, Pcdhga1, Celf5, Bcl11b, Tmsb4x, Prkcz,
Atp1b1, Zfp330, Hras, Arpc2, H2az1, Nefl, Vdac3, Myh10, Pfn2, Rpl31, Snn, Rnf112, Enc1, Rpl23a, Cxxc5, Nsg2, Ywhag, Ppp2cb, Cdc42, Plppr2, Slc17a7, Adgrb2, Eif5a, Atad1, Ctbp1,
Rbfox1, Hmgn2, Gabrb1, Rtn1, Kcnd2, Snrpn, Hsph1, Cyria, Myl6, Slco1c1, Hnrnpab, Vmp1, Epha4, Atp5f1b, Nalcn, Rps18, Ncald, Hsd11b1, Napa, Tfrc, Psmc5, B3GNT1, Stk32c, Nadk2, Wfs1,
Cdo1, Copa, Atp6v1c1, Iqub, Trappc3, Rpn1, Pcp4, Sptan1, Clstn1, Nrxn1, Lmbrd1, Arpc3, Dync1i2, Eif4g2-ps1, Ryr2, Ddn, Abi2, Dnaja1, Atp1a2, Atp1a1, Eif4g3, Bhlhe22, Mex3b, Snca, Lhx2,
Nub1, Bag5, Rnf182, Cox7a2, Crmp1, Glo1, Scn2a, Ndufb3, Slc24a2, Atp5f1a, Wasf1, Tmcc2, ZH16, Rpl23, Eif4a2, Psmb7, Cacna2d3, Dgkz, Itpr1, Mmd2, Chgb, Slc25a3, Nbea, Sec61a2, Tmem130,
Ano3, Scn1b, Actr3, Plcxd2, Cox8a, Ywhah, Gabra5, Rap1gap2, Prickle2, Herc2, Map2k1, Hmgn3, Gng10, Sema3c, Rpl13a, Ywhae, Anks1b, Hpca, Capza2, Nell2, Vps29, Eloc, Gsto1, Rasgrp1, App,
Rasgef1a, Atp1b2, Arhgef9, Camk2b, Cdk17, Ociad1, Slc30a3, Glud1, Nebl, Sh3bp5, Txn1, Clstn3, Nme2, Plcb1, Hdac2, Cpne6, Zbtb18, Cops6, Hspa5, Slc22a17, Lgi1, Dock4, Vav3, Map3k12, Ywhab,
Ube2v2, Brsk1, Cx3cl1, Cacna2d1, Chmp2a, Slc2a13, Pdha1, Sphkap, Camkv, Cntn1, Map1b, Sorl1, Tril, Ppp1r1a, Atp6ap1, Ptprn, Rps7, Cpe, Ccng1, Ap3d1, Rpl29, Mt3, Itpka, Mcts1, Foxg1,
Rtcb, C8h11orf87, Nptx1, Ppp3ca, Nsa2, Fam120a, Cpne4, Rps3, Atrnl1, Ptgs2, Neurod6, Arpc5, Atp5mk, Slc25a4

Study: GDS4019
